Gene set: MGS564 Human mixed sex skeletal muscle v many non muscle tissues GSE7307
Species: Homo sapiens
Database: Enrichr library SysMyo Muscle Gene Sets
Study: GSE7307
Set type: genes differentially expressed in disease samples or models against controls
Resource: http://sys-myo.rhcloud.com/

Down-regulated or lower (14):
- ACTG1 (actin gamma 1)
- ADAR (adenosine deaminase RNA specific)
- BEX3 (brain expressed X-linked 3)
- BEX4 (brain expressed X-linked 4)
- CAP1 (cyclase associated actin cytoskeleton regulatory protein 1)
- GDI1 (GDP dissociation inhibitor 1)
- GNB1 (G protein subunit beta 1)
- HACD3 (3-hydroxyacyl-CoA dehydratase 3)
- KIF3B (kinesin family member 3B)
- RP11-444J21.2
- SCRN1 (secernin 1)
- TMEM14A (transmembrane protein 14A)
- TSLIG3C (tRNA splicing ligase complex subunit 3C)
- TSPYL4 (TSPY like 4)
